# CPC019 MCF7 24H-geldanamycin-10.0

Organism: Homo sapiens
Source: Enrichr library LINCS L1000 Chem Pert
Set type: genes differentially expressed after treatment with a drug or compound
Resource: https://clue.io/

Up-regulated or higher (82):
- ABCC6 (ATP binding cassette subfamily C member 6)
- ADAMTS12 (ADAM metallopeptidase with thrombospondin type 1 motif 12)
- AKR7A2 (aldo-keto reductase family 7 member A2)
- AKT1 (AKT serine/threonine kinase 1)
- ALDH3B1 (aldehyde dehydrogenase 3 family member B1)
- ALPG (alkaline phosphatase, germ cell)
- AMOT (angiomotin)
- ANKRD12 (ankyrin repeat domain 12)
- ANXA2P1 (annexin A2 pseudogene 1)
- AURKA (aurora kinase A)
- BIRC2 (baculoviral IAP repeat containing 2)
- BLOC1S1 (biogenesis of lysosomal organelles complex 1 subunit 1)
- BORA (BORA aurora kinase A activator)
- CAPN1 (calpain 1)
- CASP10 (caspase 10)
- CCKBR (cholecystokinin B receptor)
- CCNA2 (cyclin A2)
- CD40 (CD40 molecule)
- CD81 (CD81 molecule)
- CDKN2D (cyclin dependent kinase inhibitor 2D)
- CEP68 (centrosomal protein 68)
- CHMP1B (charged multivesicular body protein 1B)
- CHRM3 (cholinergic receptor muscarinic 3)
- CLN3 (CLN3 lysosomal/endosomal transmembrane protein, battenin)
- CLU (clusterin)
- CNDP2 (carnosine dipeptidase 2)
- CRB1 (crumbs cell polarity complex component 1)
- CRHR2 (corticotropin releasing hormone receptor 2)
- CST8 (cystatin 8)
- CUL5 (cullin 5)
- CYP1A2 (cytochrome P450 family 1 subfamily A member 2)
- CYP2A7P1 (cytochrome P450 family 2 subfamily A member 7 pseudogene 1)
- CYP2D6 (cytochrome P450 family 2 subfamily D member 6 (gene/pseudogene))
- DST (dystonin)
- DYNC1LI2 (dynein cytoplasmic 1 light intermediate chain 2)
- ECEL1 (endothelin converting enzyme like 1)
- ENSA (endosulfine alpha)
- EP300 (EP300 lysine acetyltransferase)
- EPS8L1 (EPS8 signaling adaptor L1)
- ESR1 (estrogen receptor 1)
- ETV2 (ETS variant transcription factor 2)
- FBXO24 (F-box protein 24)
- GGPS1 (geranylgeranyl diphosphate synthase 1)
- GNAT1 (G protein subunit alpha transducin 1)
- GPR135 (G protein-coupled receptor 135)
- HESX1 (HESX homeobox 1)
- HUS1 (HUS1 checkpoint clamp component)
- IER3 (immediate early response 3)
- IQGAP1 (IQ motif containing GTPase activating protein 1)
- L1CAM (L1 cell adhesion molecule)
- LAMB4 (laminin subunit beta 4)
- LOXL1 (lysyl oxidase like 1)
- MELK (maternal embryonic leucine zipper kinase)
- MIA2 (MIA SH3 domain ER export factor 2)
- NRG1 (neuregulin 1)
- NRSN2 (neurensin 2)
- NRTN (neurturin)
- OPRM1 (opioid receptor mu 1)
- PAGR1 (PAXIP1 associated glutamate rich protein 1)
- PKP3 (plakophilin 3)
- PLCB3 (phospholipase C beta 3)
- PLS1 (plastin 1)
- PLXNA1 (plexin A1)
- RPL18 (ribosomal protein L18)
- SIKE1 (suppressor of IKBKE 1)
- SLC22A1 (solute carrier family 22 member 1)
- SLC26A1 (solute carrier family 26 member 1)
- SLC30A10 (solute carrier family 30 member 10)
- SLC38A6 (solute carrier family 38 member 6)
- SOD2 (superoxide dismutase 2)
- SPACA9 (sperm acrosome associated 9)
- SPRED2 (sprouty related EVH1 domain containing 2)
- SRPK3 (SRSF protein kinase 3)
- STIMATE (STIM activating enhancer)
- STUM (stum, mechanosensory transduction mediator homolog)
- TMT1A (thiol methyltransferase 1A)
- TRPV6 (transient receptor potential cation channel subfamily V member 6)
- VCAM1 (vascular cell adhesion molecule 1)
- ZWILCH (zwilch kinetochore protein)
- ZWINT (ZW10 interacting kinetochore protein)
- ZXDB (zinc finger X-linked duplicated B)
- ZXDC (ZXD family zinc finger C)

Down-regulated or lower (103):
ARL1, ASTN1, PAICS, GABBR1, APC, ATXN2L, ARNT, GABRQ, E2F3, CHST3, CD86, FTCD, FPGT, FER1L4, GPER1, CTTN, CTNS, GH1, PTPN21, BCLAF1, GNA11, RFX5, GART, APBA2, ACOT7,
CHMP6, FGF2, GPC4, SLF2, APC2, HSF1, HGFAC, PSMG1, INTS13, TSPAN4, GAPDH, CETN3, GRIA3, ATP2A3, HPGDS, BGN, GABRG2, GIP, ELP1, MZF1, IPO13, EHMT1, FHL1, PLK1, BCL6,
BAHCC1, ADGRA2, MRPL19, BCKDHB, NSUN6, FRMD4B, CBS, TIMM9, EXTL1, RRP8, NALF2, ZMYM2, DGKA, DFFB, JADE2, ESRRA, DICER1, H3-3B, ARF1, FYN, ATG2B, ST3GAL5, HLA-DRA, DPP6, CREBL2,
CAPZB, CAPN2, GRM2, UBE3C, ABHD2, CXCR5, TRAM2, ID2, CMA1, ANKEF1, CLINT1, WNT6, GFER, CSH1, GINS3, CDC25A, NRIP1, RRS1, C2, GRIK3, ATP2C1, ATP2B2, RPS6, NRAS, CCL5,
ANXA2P3, POP4, SMNDC1
